# phenelzine-3802

Organism: Homo sapiens
Source: Harmonizome dataset CMAP Signatures of Differentially Expressed Genes for Small Molecules
Set type: small molecule perturbation
Association: gene-small molecule associations by differential expression of gene following small molecule perturbation
Measurement: gene expression by microarray

Increased expression (97):
- A2M (alpha-2-macroglobulin)
- ACO2 (aconitase 2)
- ACRV1 (acrosomal vesicle protein 1)
- ACSBG1 (acyl-CoA synthetase bubblegum family member 1)
- ADH7 (alcohol dehydrogenase 7 (class IV), mu or sigma polypeptide)
- AFDN (afadin, adherens junction formation factor)
- ALOX12 (arachidonate 12-lipoxygenase, 12S type)
- APAF1 (apoptotic peptidase activating factor 1)
- ARRB1 (arrestin beta 1)
- BRME1 (break repair meiotic recombinase recruitment factor 1)
- BUB1 (BUB1 mitotic checkpoint serine/threonine kinase)
- CACNA1I (calcium voltage-gated channel subunit alpha1 I)
- CACNG4 (calcium voltage-gated channel auxiliary subunit gamma 4)
- CD86 (CD86 molecule)
- CEACAM3 (CEA cell adhesion molecule 3)
- CFAP410 (cilia and flagella associated protein 410)
- CLDN17 (claudin 17)
- CT55 (cancer/testis antigen 55)
- CXCL9 (C-X-C motif chemokine ligand 9)
- CYLD (CYLD lysine 63 deubiquitinase)
- DGCR2 (DiGeorge syndrome critical region gene 2)
- DGCR8 (DGCR8 microprocessor complex subunit)
- DYNC1LI2 (dynein cytoplasmic 1 light intermediate chain 2)
- EPS8L1 (EPS8 signaling adaptor L1)
- ETV1 (ETS variant transcription factor 1)
- EXOSC1 (exosome component 1)
- EXPH5 (exophilin 5)
- FGFR2 (fibroblast growth factor receptor 2)
- FLOT1 (flotillin 1)
- FSD1 (fibronectin type III and SPRY domain containing 1)
- G3BP1 (G3BP stress granule assembly factor 1)
- GNAQ (G protein subunit alpha q)
- GPR137 (G protein-coupled receptor 137)
- GRM8 (glutamate metabotropic receptor 8)
- GSTT4 (glutathione S-transferase theta 4)
- GUCA1B (guanylate cyclase activator 1B)
- HAND1 (heart and neural crest derivatives expressed 1)
- HBP1 (HMG-box transcription factor 1)
- IQCC (IQ motif containing C)
- ITPR3 (inositol 1,4,5-trisphosphate receptor type 3)
- JAM2 (junctional adhesion molecule 2)
- KANSL1L (KAT8 regulatory NSL complex subunit 1 like)
- KCNN1 (potassium calcium-activated channel subfamily N member 1)
- KCNN2 (potassium calcium-activated channel subfamily N member 2)
- KITLG (KIT ligand)
- LATS1 (large tumor suppressor kinase 1)
- LINC00597 (long independently transcribed non-coding RNA 597)
- LINC03124 (long independently transcribed non-coding RNA 3124)
- LMO3 (LIM domain only 3)
- LOC79999
- LPP (LIM domain containing preferred translocation partner in lipoma)
- LRRC37BP1 (leucine rich repeat containing 37B pseudogene 1)
- LRRN3 (leucine rich repeat neuronal 3)
- MBTPS2 (membrane bound transcription factor peptidase, site 2)
- MME (membrane metalloendopeptidase)
- MMP11 (matrix metallopeptidase 11)
- MOGAT2 (monoacylglycerol O-acyltransferase 2)
- MYL3 (myosin light chain 3)
- NMT2 (N-myristoyltransferase 2)
- NOX3 (NADPH oxidase 3)
- NYX (nyctalopin)
- OAS1 (2'-5'-oligoadenylate synthetase 1)
- PARP6 (poly(ADP-ribose) polymerase family member 6)
- PDE2A (phosphodiesterase 2A)
- PDE4D (phosphodiesterase 4D)
- PHOX2B (paired like homeobox 2B)
- PIGR (polymeric immunoglobulin receptor)
- PLEKHM1 (pleckstrin homology and RUN domain containing M1)
- PTAFR (platelet activating factor receptor)
- RAPGEF5 (Rap guanine nucleotide exchange factor 5)
- RBM12B (RNA binding motif protein 12B)
- RMND5A (required for meiotic nuclear division 5 homolog A)
- S100A13 (S100 calcium binding protein A13)
- SAPCD1 (suppressor APC domain containing 1)
- SEMA3G (semaphorin 3G)
- SEMA4F (ssemaphorin 4F)
- SLC17A2 (solute carrier family 17 member 2)
- SNAP25 (synaptosome associated protein 25)
- SNRPN (small nuclear ribonucleoprotein polypeptide N)
- SORT1 (sortilin 1)
- SOX10 (SRY-box transcription factor 10)
- SRSF5 (serine and arginine rich splicing factor 5)
- STAB1 (stabilin 1)
- TGFBR1 (transforming growth factor beta receptor 1)
- TM4SF4 (transmembrane 4 L six family member 4)
- TMPRSS3 (transmembrane serine protease 3)
- TNFSF10 (TNF superfamily member 10)
- TNFSF4 (TNF superfamily member 4)
- TPM1 (tropomyosin 1)
- TPP1 (tripeptidyl peptidase 1)
- TRAPPC9 (trafficking protein particle complex subunit 9)
- TUBA3C (tubulin alpha 3c)
- VAMP5 (vesicle associated membrane protein 5)
- VWA5A (von Willebrand factor A domain containing 5A)
- WNT3 (Wnt family member 3)
- WT1-AS (WT1 antisense RNA)
- ZNF79 (zinc finger protein 79)

Decreased expression (97):
PIN1P1, SLCO5A1, FSHB, CCDC85C, BEGAIN, GABRR2, LMO2, HOXA6, NTSR1, H1-3, GNG7, PTGS2, PARD6A, EGFL7, ZNF334, RPH3A, EPN1, STXBP5L, FMOD, COPZ2, ZNF76, ZNF701, PRAF2, KCNB1, SSTR4,
DDN, FKRP, CLN6, HOOK1, CLCN6, ZNF573, CNNM4, APOBEC2, FUT1, LRRK1, WDR62, TENM4, TBX19, SMO, NEUROD1, NPY6RP, CHRM3, ARID5A, IL1RAPL2, PHF14, H3C7, LYPD3, SCUBE3, SLC16A6, NXPH4,
NPR3, LOC202181, MRPL52, DNAJA4, IL32, BCHE, HNRNPA3P1, SLC2A9, CRMP1, MMRN2, KCNMB4, OR7E156P, CLEC4E, PREX2, UNC93B1, TRMT44, P2RY6, TCEAL2, SLAMF7, KIAA0319L, GDPD3, RAB3IL1, SLC22A14, FAAP100, SMARCB1,
TMEM74B, RAB40AL, COBL, TUBA4B, ASPSCR1, PIP, MICAL1, ARMCX4, XDH, ALOX12P2, APBB1, CHST8, EMSY, MACF1, KRT86, CDK5RAP2, HSPA1L, CYB5R2, KLHL25, MAP2, NT5M, ANP32A-IT1
